9hr ketoconazole
Rattus norvegicus, Enrichr library TG GATES 2020

Set type: genes differentially expressed in rat or human cells and tissues after a compound
Resource: https://toxico.nibiohn.go.jp/english/

Genes (250):
RT1-Da, Rbm47, Xk, Rchy1, Cyp1a1, Cyp2j3, Gpt2, Trim24, Proser2, Mafb, Kcnh1, Tp53inp2, Tmem131, Cav2, Il1r1, Cyp7a1, Slc31a1, Id2, Hycc2, Sdc4, Stac3, Foxo1, Gpd1l, Fmo3, Pcbp4,
Syf2, Omd, Edem1, Clec14a, Inhba, Tsc22d3, Flvcr2, Cyp4a3, Slc25a32, Pkd1, Srd5a1, Slc35c2, Hsd17b7, Slfn3, Nnmt, Mal2, Ms4a6a, Tmem38b, LOC102546943, Gdf15, Klf15, Usp2, Pptc7, Slc22a8, Ttll13,
Epha2, Otud1, Nfe2l2, Pdlim1, Il1rn, Bmp4, Hao2, Slc1a4, Tor1aip2, Cntn6, Ifrd1, Polg2, Ppp2r1b, Ahi1, Klf13, Fgf21, Osgin1, Net1, Glt1d1, Fgfr2, B4galt5, Cxcl11, Acer2, Ddit4, Adipor2,
Thoc5, Dpy19l3, Il6r, Prxl2c, Rhob, Calcrl, Axin2, Acot4, Mterf2, Fdx2, Ring1, Ca5a, Ces1c, Cyp2c22, Sgms2, Dusp5, Klf9, Cxcl14, Trib1, Efna1, C14h5orf52, Flcn, Irf1, Cebpb, Oasl2,
Ip6k2, Abtb3, Nfx1, Asphd1, Eva1a, Gfra1, Pdk4, Tat, Pelo, Slc38a2, Tent2, Got1, Cd5l, Deptor, Tnfaip8l1, Cux2, Wdr43, Ets2, Cldn3, Mx2, Coq10b, Rcbtb1, Ifnar2, Rtp4, Ca3,
Acot12, Cyp8b1, Slc39a14, Tp53inp1, Mfhas1, Mpeg1, Nfkbiz, Nfkbia, Junb, Rab17, Ilf3, Tmem9, Mfsd2a, Zswim6, Hmox1, Raph1, Map2k6, Tstd3, Hamp, Crls1, Cntn4, Gulo, Ubqln3, Xdh, Per1,
Apob, Kifc3, Pld4, Irf2bp2, Unkl, Aplp2, Prmt2ip, Xiap, Ccn2, Isg20, Fbxo46, Chmp4c, Tnfaip2, LOC102552369, Sds, Eif4ebp3, Tgfbr1, Pmepa1, Sgf29, Casp8, Rsrp1, Defb19, St8sia3, Azin1, Mdm2,
Pfkfb1, Acaca, Gtf3a, Nt5e, Man2c1, Smoc1, Elovl5, Fam180a, Sesn2, Pdxdc1, Atl3, Arl4a, Tom1l2, Akap10, Nox4, Lpin1, Parp9, Zfp189, Wdr91, Tmem144, Csad, Insig2, Twnk, Bcar3, Ifit2,
Magi3, Lrrn4, Slc45a3, Dusp6, Apol9a, Tcerg1, Cyp26a1, Lrat, Lpar6, Zfp354a, Gabarapl1, Prickle1, Lgals3bp, Hjv, Mex3b, Fkbp5, Ablim1, Slc22a5, Lnx1, Rasgef1b, Slco1a4, Zfp36l2, Apon, Med12, Slfn2,
Baiap2l1, Cyb5b, Dact2, Slc25a15, Crem, Ly75, Ivns1abp, Crebrf, Ifit3, Tob2, Noct, Crb3, Ccnd1, Myo1b, Dhx58, Ddc, Gskip, Cyp26b1, Zfp697, Selp, Rab30, Mcm10, Eepd1, Rhbdf1, Igfbp3
